TR-14035
Homo sapiens, Enrichr library Proteomics Drug Atlas 2023

Set type: proteins whose abundance changes after treatment with a compound
Resource: https://www.nature.com/articles/s41587-022-01539-0

Up-regulated or higher (144):
ADM AEBP2 AKAP6 ANKRD2 ARMC7 ASB3 ASPHD2 ASTE1 ATG4D ATM ATPSCKMT AUNIP B3GALNT1 BAHD1 BMP1 CASKIN1 CCDC138 CCNE2 CDC7 CDKN3 CENPP CEP72 CHST3 CLASP2 CLIC6
CLTCL1 CMC1 CORO2B COX16 CRIM1 CRPPA DEPDC1 DES DNA2 ELF2 ERVMER34-1 FAIM FAM117B FAM171A1 FANCM FAT4 FBRSL1 FBXO46 FBXW9 FNIP1 FRMD6 FXN GEN1 GSE1 HERC3
HIPK1 HIVEP1 HM13 HSD11B2 HYAL2 HYLS1 ITPRIPL2 JRK KANK1 KAZN KCTD15 KCTD17 KLHL18 KPTN KRT222 LATS1 LRFN1 MCM8 MFSD6 MICA MID2 MITD1 MLF1 MOCS2 MSH5
MSX1 MTF1 MTFR1 MTSS1 MYBL2 NFIL3 NMU NR2C2AP NR4A1 ODC1 PABPC1 PER1 PIGX PITX1 PLCL2 PLD6 PLEKHB2 PTTG1 RAPGEF5 RHBDF1 RNF8 RPL15 RWDD2B SBSN SCARA3
SEC14L1 SERPING1 SETD5 SFMBT1 SKP2 SLC10A4 SLC12A5 SLC25A17 SLC38A5 SLC6A6 SLC7A11 SPATA33 SPIN4 SUMO3 SUV39H1 TAB3 TIPE1 TMEM161A TMEM242 TMEM39A TOMM7 TSC22D2 TYW2 UBE3D UNC13C
USP37 VCF1 WDCP WWC2 ZBTB14 ZDHHC3 ZDHHC8 ZGRF1 ZIC5 ZMYND19 ZNF114 ZNF142 ZNF324 ZNF410 ZNF525 ZNF557 ZNF721 ZRANB1 ZUP1

Down-regulated or lower (143):
- ABCC5 (ATP binding cassette subfamily C member 5)
- ABHD3 (abhydrolase domain containing 3, phospholipase)
- ABLIM2 (actin binding LIM protein family member 2)
- ALDH1A1 (aldehyde dehydrogenase 1 family member A1)
- ANKRD24 (ankyrin repeat domain 24)
- AP1S2 (adaptor related protein complex 1 subunit sigma 2)
- B3GNT3 (UDP-GlcNAc:betaGal beta-1,3-N-acetylglucosaminyltransferase 3)
- BLOC1S3 (biogenesis of lysosomal organelles complex 1 subunit 3)
- BTBD3 (BTB domain containing 3)
- CALB2 (calbindin 2)
- CALM2 (calmodulin 2)
- CD58 (CD58 molecule)
- CDKN1B (cyclin dependent kinase inhibitor 1B)
- CEMIP (cell migration inducing hyaluronidase 1)
- CEP68 (centrosomal protein 68)
- CHCHD4 (coiled-coil-helix-coiled-coil-helix domain containing 4)
- CLDN3 (claudin 3)
- COPE (coat protein complex I subunit epsilon)
- CTHRC1 (collagen triple helix repeat containing 1)
- CYBA (cytochrome b-245 alpha chain)
- DEAF1 (DEAF1 transcription factor)
- DENND3 (DENN domain containing 3)
- DHRS11 (dehydrogenase/reductase 11)
- F10 (coagulation factor X)
- FAM133B (family with sequence similarity 133 member B)
- FAM219A (family with sequence similarity 219 member A)
- FBXL8 (F-box and leucine rich repeat protein 8)
- FGB (fibrinogen beta chain)
- FGFBP1 (fibroblast growth factor binding protein 1)
- FN1 (fibronectin 1)
- FSIP2 (fibrous sheath interacting protein 2)
- FTH1 (ferritin heavy chain 1)
- GATA2 (GATA binding protein 2)
- GGACT (gamma-glutamylamine cyclotransferase)
- GLRX (glutaredoxin)
- GLRX5 (glutaredoxin 5)
- GNPTAB (N-acetylglucosamine-1-phosphate transferase subunits alpha and beta)
- GPX1 (glutathione peroxidase 1)
- GTF3A (general transcription factor IIIA)
- H1-0 (H1.0 linker histone)
- HECA (HECA ribonucleoprotein granule regulator)
- HIPK3 (homeodomain interacting protein kinase 3)
- HSPG2 (heparan sulfate proteoglycan 2)
- IFITM3 (interferon induced transmembrane protein 3)
- IKBKG (inhibitor of nuclear factor kappa B kinase regulatory subunit gamma)
- INHBA (inhibin subunit beta A)
- IRF9 (interferon regulatory factor 9)
- KIF21B (kinesin family member 21B)
- KLHL25 (kelch like family member 25)
- LAMA5 (laminin subunit alpha 5)
- LAMC2 (laminin subunit gamma 2)
- LMBR1 (limb development membrane protein 1)
- LPIN1 (lipin 1)
- LRP10 (LDL receptor related protein 10)
- MAN2A2 (mannosidase alpha class 2A member 2)
- MAP2 (microtubule associated protein 2)
- MDH2 (malate dehydrogenase 2)
- MEGF8 (multiple EGF like domains 8)
- MEX3C (mex-3 RNA binding family member C)
- MFGE8 (milk fat globule EGF and factor V/VIII domain containing)
- MGST3 (microsomal glutathione S-transferase 3)
- MLXIPL (MLX interacting protein like)
- MORC4 (MORC family CW-type zinc finger 4)
- MT1X (metallothionein 1X)
- MT2A (metallothionein 2A)
- MTSS2 (MTSS I-BAR domain containing 2)
- NCOA1 (nuclear receptor coactivator 1)
- NDFIP1 (Nedd4 family interacting protein 1)
- NDRG1 (N-myc downstream regulated 1)
- NEBL (nebulette)
- NLGN2 (neuroligin 2)
- NR4A2 (nuclear receptor subfamily 4 group A member 2)
- NUCB2 (nucleobindin 2)
- PBXIP1 (PBX homeobox interacting protein 1)
- PCSK9 (proprotein convertase subtilisin/kexin type 9)
- PDE8A (phosphodiesterase 8A)
- PFKFB1 (6-phosphofructo-2-kinase/fructose-2,6-biphosphatase 1)
- PIK3CD (phosphatidylinositol-4,5-bisphosphate 3-kinase catalytic subunit delta)
- PLEKHA3 (pleckstrin homology domain containing A3)
- PLEKHN1 (pleckstrin homology domain containing N1)
- PNPO (pyridoxamine 5'-phosphate oxidase)
- PPIE (peptidylprolyl isomerase E)
- PPP1R2 (protein phosphatase 1 regulatory inhibitor subunit 2)
- PPP1R2B (PPP1R2 family member B)
- PROS1 (protein S)
- PSME1 (proteasome activator subunit 1)
- PTMS (parathymosin)
- PTPRD (protein tyrosine phosphatase receptor type D)
- RASSF2 (Ras association domain family member 2)
- RASSF8 (Ras association domain family member 8)
- RBX1 (ring-box 1)
- RCAN3 (regulator of calcineurin 3)
- RETREG2 (reticulophagy regulator family member 2)
- RIN3 (Ras and Rab interactor 3)
- RMDN2 (regulator of microtubule dynamics 2)
- RNASET2 (ribonuclease T2)
- RUBCN (rubicon autophagy regulator)
- RWDD3 (RWD domain containing 3)
- SARAF (store-operated calcium entry associated regulatory factor)
- SAXO6 (stabilizer of axonemal microtubules 6)
- SEMA3C (semaphorin 3C)
- SEMA3F (semaphorin 3F)
- SEMA6B (semaphorin 6B)
- SERINC1 (serine incorporator 1)
- SERINC3 (serine incorporator 3)
- SF3B4 (splicing factor 3b subunit 4)
- SGSH (N-sulfoglucosamine sulfohydrolase)
- SLC12A4 (solute carrier family 12 member 4)
- SLC44A1 (solute carrier family 44 member 1)
- SLC9A7 (solute carrier family 9 member A7)
- SLFN5 (schlafen family member 5)
- SMC1B (structural maintenance of chromosomes 1B)
- SMIM12 (small integral membrane protein 12)
- SOD1 (superoxide dismutase 1)
- SPC24 (SPC24 component of NDC80 kinetochore complex)
- SS18 (SS18 subunit of BAF chromatin remodeling complex)
- STMN2 (stathmin 2)
- SYPL1 (synaptophysin like 1)
- SYTL1 (synaptotagmin like 1)
- TACSTD2 (tumor associated calcium signal transducer 2)
- TBC1D32 (TBC1 domain family member 32)
- TLR9 (toll like receptor 9)
- TMC4 (transmembrane channel like 4)
- TMEM106B (transmembrane protein 106B)
- TMEM64 (transmembrane protein 64)
- TNNI3 (troponin I3, cardiac type)
- TP53 (tumor protein p53)
- TPM1 (tropomyosin 1)
- TRAF3IP2 (TRAF3 interacting protein 2)
- TSTD1 (thiosulfate sulfurtransferase like domain containing 1)
- TTC17 (tetratricopeptide repeat domain 17)
- TUB (TUB bipartite transcription factor)
- TYMP (thymidine phosphorylase)
- UBE2L6 (ubiquitin conjugating enzyme E2 L6)
- UQCRB (ubiquinol-cytochrome c reductase binding protein)
- VGF (VGF nerve growth factor inducible)
- WIPI1 (WD repeat domain, phosphoinositide interacting 1)
- YIPF1 (Yip1 domain family member 1)
- ZBED6 (zinc finger BED-type containing 6)
- ZNF320 (zinc finger protein 320)
- ZNF584 (zinc finger protein 584)
- ZNF92 (zinc finger protein 92)
- ZYX (zyxin)
